# estradiol homo sapiens gpl570 gse23610 chdir (part 1 of 2)

Organism: Homo sapiens
Source: Enrichr library Drug Perturbations from GEO 2014
Set type: genes differentially expressed after treatment with a drug or compound
Resource: http://www.ncbi.nlm.nih.gov/geo/

Up-regulated or higher (3288):
LONRF2, ANKRD18A, TCERG1, CISD2, MAIP1, ARMC10, QKI, DFFA, IFIT5, KLF4, PAAF1, EDEM3, SLC25A11, ENOPH1, INSR, OTUD4, JMJD1C, GFRA1, KIF13A, GDI2, CKS2, RRP9, ARL5A, GPRC5A, TMED2,
WDR36, MFHAS1, PITHD1, MIS12, PCNT, GLRX2, LOC100288985, CEPT1, MAX, CHDH, SEPTIN9, WDR5, PSMG3, GSTO1, ZBTB24, UCK2, PYCR3, SHCBP1, PPAN, HOOK1, CDT1, TMX4, GRPEL2, LOXL1-AS1, LSM12,
CPD, RAB11FIP3, TOR1AIP2, METTL6, AMD1, NOP9, EOLA2, CIAO1, SRGAP2B, MAP3K20, TIMM10, CADM1, ZDHHC9, PRLHR, CRLS1, NAA50, RBM44, UTP20, DPY19L1, POLA2, CEP85, EIF3C, HACD3, ZNF107, POLR2E,
SGO2, POLR3E, C5orf24, MDC1, CASP8, RFC4, CAV2, PPIL1, DANCR, VPS4A, ZFAND1, MBOAT1, RNF166, KMT2C, ARF4, IGF1R, ZWINT, NUFIP2, C1orf122, IMP4, CANX, CCDC34, SYPL1, SLC35F6, EXOC5,
PHIP, EEIG1, MBNL1, LOC81691, TRAF3, TLR2, FANCG, GLRX3, ZC3H14, CHURC1, PA2G4, DDX27, DCUN1D5, ATP6V0B, ITPRID2, BMPR2, RBM8A, CD9, ALDH9A1, EPRS1, FIGNL1, OCIAD2, PTRH1, E2F2, RWDD4,
PKP4, MRPS18C, TMEM243, LOC440434, TPP2, ZC3H7A, DDX50, C6orf141, RPL3, SLC2A8, FANCD2, ACTR6, GNL3L, EIF1, PSMA4, BRI3BP, DDX6, LRRC8B, SOX3, ZFAND6, PIGY, EIF3G, SLC25A17, SETD7, EOLA1,
TIAL1, RLN2, MYDGF, ELK4, DNAJC10, EIF4G1, PHAX, MRPS16, PALB2, COMMD10, DDAH1, MXI1, MESD, HNRNPU, SGK1, SLC25A40, TSFM, SARS1, DDX49, FOSL2, NCK1, UTP11, AAR2, ATP5F1B, MTHFD1L,
MYCBP2, CDK12, EGR1, RPL34, PDE4C, DSN1, OPALIN, VEZF1, APPBP2, SCAP, RPS21, RNASEH2A, RIOK3, NT5C2, CDC25A, GM266, EPS15, CENPF, SNAPC5, CPSF4, RARS1, KMT2D, MTFR2, NDUFAB1, TIAM1,
ANKRD11, ATP2B1, PCBD2, PPP1R10, PSMD11, YTHDC2, RPL29, TULP4, BMERB1, NUP93, PPM1G, CHML, SETD2, DPY30, MCCC2, DCAF7, UHMK1, FAM86B1, TENT5A, DPH2, SMS, VPS37A, PIGC, ACTN1, TFAM,
CYP2J12, SUGP2, DSCC1, C8orf33, DDX51, ELP3, CENPW, POLE2, CXXC5, TRIM44, URB2, NBPF10, USP10, COA4, DCAF6, CASP2, CALM2, RPSA, CMC1, ALYREF, TAF9, SORD, RUNX1, MPHOSPH10, TOPBP1,
GPSM2, TIPRL, PDGFRL, SF3B5, LOC100506761, TOR3A, TIGD5, FADS1, POGK, TMED4, BUB3, COA3, EXOSC9, RTRAF, WDR75, ANLN, TMEM223, PERP, GON7, VCPKMT, HACL1, TMEM216, RAE1, RGS10, VOPP1,
CHLSN, YARS2, POC1B, MSTO1, EP400, IMP3, BOLA3, RB1, CDCA3, ETF1, MTRR, LOC285359, LSM1, LOC399491, PDCD6, FANCA, ENDOD1, NEMP2, ASPM, NHP2, GNAI2, CSE1L, MIMS1, RTL6, KLK11,
SDC2, PSMD6, TRIM8, HNRNPH1, TMEM38B, RUNX2, AIMP1, PRELID1, ISOC2, SIVA1, KNTC1, XBP1, BOLA2B, LAP3, RAPGEFL1, ZCCHC14, ADGRA3, AFF1, BLM, TOMM5, FASTKD1, CHERP, RPL14, DEGS1, NMT2,
ELAPOR1, NSMAF, SCFD1, THOC1, NBPF1, GRHL1, PPFIA1, NUP133, ATP23, RAD51, PDIA6, DDX39A, PSMD13, LRR1, DRAP1, MACF1, HNRNPR, GLUD1, HNRNPAB, GM4924, HAUS6, LOC730107, PMM2, WBP11, ZFP36L1,
CCDC137, NRIP1, RAD51C, DDX56, ZWILCH, ZBTB21, MTR, RPL18AP3, RPL17, SLC19A2, RPS16, PCYOX1, KRT18, RAB11FIP1, XRCC5, COL12A1, PIK3R1, RPL22, WWC1, MYO5C, TMEM135, NEIL2, RPL36AP52, NUP62, DESI2,
NUCLEOLIN, FBRSL1, UBE2D3, LARGE1, ZBTB7A, PGR, BAG5, UBFD1, ALG2, IFI27, RPRD1A, COPS3, SEPTIN2, PGCKA1, RBBP4, MALSU1, TSR1, GEMIN5, MAP7D3, FARP1, PIEZO1, SIMC1, LOC646762, RPL39, ITPK1,
HNRPA3, CPSF3, KLHDC4, EXOSC5, YIPF6, RPL38, FIP1L1, ACTBL2, KPNA4, TMEM120B, ESF1, TBC1D30, APPL1, MSH3, MAD2L1, PLK4, PCP4, IER5L, NCBP1, SKI, PDSS1, TSEN2, ODC1, MYBL2, THUMPD3,
PTRH2, RARA, CCNE1, BCS1L, GPN2, DYNLT3, USP36, TSPAN15, POLD3, SNX24, CENPE, NOMO3, LOC100507455, HLTF, CEP135, SLC25A28, EPHA4, ZFP273, UQCC6, TAMM41, MZT2A, MAP3K1, TIMM17A, HDHD5, SLCO4A1,
VDR, MBD4, AP1G1, NEK4, OOSP2, BNIP1, NAV2, SCAF4, EIF3CL, SLC3A2, MRPS25, TOP2A, WDR59, RTN4, LRRC47, PHLDA1, ZRANB3, IREB2, CABLES2, GZF1, EML4, RPL19, GTF2F2, MED1, WDR45B,
R3HDM1, ESPL1, ARF1, MTPAP, BLVRB, CCDC85B, BTG3, TMEM201, STT3A, CDH26, ABHD14B, D19WSU162E, COX20, PTPMT1, NCKAP1, USP37, ZNF267, LMNB1, AK2, SNRPC, BICDL2, HAUS8, BRIP1, PNISR, PHF5A,
HNRNPH3, MREG, RIOX2, RP9, TTL, HUWE1, PABPN1, PPP1CC, COA7, PPM1K, UST, PRXL2A, RIOK2, CENPN, FUCA2, LRWD1, PRR14L, UBE2I, NDUFAF2, POLR2J2, HIRA, CHCHD2, ATAD2, NUP85, LIN7C,
TFAP2C, GGCT, C15orf61, MT-ND2, ACD, DNAH14, C130079G13RIK, UBE4B, PIGW, MRPL19, GMPS, YBX3, RLIM, SLC30A5, RECQL, EPS15L1, ORC6, PEX7, LOC100289294, RSAD1, IVD, SLMAP, ADCY3, IWS1, PTPRG,
OIP5, PEX11A, METTL5, METTL3, WFS1, B3GALNT1, PPRC1, ERLIN1, ZNF567, UTP25, TUBB4B, ABHD2, TRIM65, DHPS, PBK, MTERF3, PURB, SLC46A1, TIFA, COP1, GPN3, PAPOLA, HP1BP3, ZNF593, SLC24A3,
PRMT1, RAD1, P3H4, ZNF551, MINDY1, AKAP13, C17orf58, BMP5, CDK7, HSF2, RP9P, NAA10, CARD10, SSR3, MIF, HERC1, ENDOG, EHBP1, CHEK1, MRTFB, USP1, RPA1, LINC00673, POLA1, EXOSC3,
STIL, SAR1A, HSDL2, VAV3, RPS15A, PFKFB3, GTPBP4, NRARP, UPF1, USP32, TARDBP, NUP98, MSI2, KCNQ5, MPP7, SDC1, AFG3L1P, TMEM138, LSM6, MKKS, MTIF2, ALMS1, NOP14, LOC728026, HCK,
MLXIP, NSD3, PDK1, MTCP1, FNIP2, GAS5, TMX2, EIF2S2, TRNT1, AP1S1, HNRNPA2B1, DMAC1, PSMA7, YME1L1, TIPIN, MAP4, MOCS2, IGSF9B, LOC644879, TBC1D1, ABCB10, PDCD11, HBS1L, HAUS2, STARD7,
SLC35A4, SHQ1, C9orf40, HLF, PNPO, DDX18, NSD2, PWP2, MTDH, NOL9, IL1RAP, TBL2, SAR1B, PCBD1, MRPL34, UBE2S, SSB, ADAMTS9, ZFYVE21, MORN4, MRPL12, GPATCH8, TTC3, GASK1B, TAF3,
XPO7, ZBED6, LOC26010, THOC7, VEGFA, E2F7, PVR, RO60, RBM27, IBTK, GLRX5, VRK1, IFRD2, RMI1, RFK, LSM3, ARMCX6, ATR, DEGS2, TAF5L, RPL7L1, NEMF, ANAPC11, DCAF1, ATAD2B,
KDM2A, NASP, HSPA13, PRDM6, NUP37, RPP40, NTAQ1, NUP54, AHSA1, C3orf70, MRPL14, SRRM1, PGK1, LSM11, SRSF6, TAF1D, SRFBP1, POLR2K, HSP90B1, FEN1, PPP2R5A, ERGIC2, SLC39A6, RBMX, ZBTB2,
LOC388344, GPATCH11, SP100, MRM2, PRPF4, LOC100132832, TOGARAM1, DSCAM, MRPL50, GMCL1, XTBD1, NGLY1, TGFA, NR2F2, RNF138, DNLZ, AKAP1, PHF19, SCO2, DDX5, RPL4, MDM2, NGDN, LDLRAD3, KRT18P4,
RAP1GDS1, NANS, AFG3L2, SYNJ2, RPL27A, AURKB, CDCA2, PGAM1, DONSON, CEP68, SLC16A6, OBI1, PPP4R3B, BLTP3A, PSMG4, KAZN, ZZZ3, DHODH, IRS1, SNRPA1, TSR2, KLF11, SMG7, PHYHD1, RPL10,
TMEM230, FHL1, DHX37, PRPF6, BRD4, NUP188, ABCA3, LYRM4, LOC643300, SLC37A3, LYPLA1, SDAD1, LYRM7, ZNF669, SNHG6, DCDC2, MIX23, CCDC59, LSM2, SLC25A19, JAK1, UMPS, RPL12, PNN, ANP32A,
PUSL1, POLR1G, KLHL24, POLD1, RPS29, UTP3, DIS3L, MAPK1IP1L, PDAP1, RHOBTB1, GRSF1, SNORA64, PPHLN1, B3GALT6, HIPK2, 2410015M20RIK, CEBPB, COLGALT1, ZNF37A, RBBP5, ILF3, ZNF451, TMEM87B, MTX2, BECN1,
NAA35, DOP1A, CKLF, TPM1, CENPU, SMARCA2, MEA1, NGRN, OTUD6B, TMEM164, ACER3, DEXI, SART3, PPP2R5E, ZCCHC17, CRY1, OGFOD1, LRIG1, C6orf62, ZNF800, CDC45, ANXA9, ATP5MC3, POLR1E, MRPS34,
SNRPE, ZNF93, NUP155, UGGT1, ZPR1, RIOX1, ADIPOR2, SNRPB, RAB28, MRPL15, SMG1, LTV1, HR, TCF19, NLN, GPSM1, RPL30, HS6ST1, RPL13AP5, CNOT6L, MRPL18, MIR503HG, DTYMK, BOLA1, TOP1,
YTHDF2, STK17A, PRPF8, CSTF3, NCS1, MRPL21, CEP55, MRPL51, ARHGAP36, OAZ1, SEC11A, INPP4B, PHRF1, SRP68, LUC7L3, LDHA, DDX10, MRPL3, KRI1, MYB, SRSF2, TET2, NME1, CCNQ, HK1,
OXNAD1, MRM3, MAP3K7, ARFGEF1, GCSH, MARS2, DEK, CIPC, TUBA1B, NUP205, MYBBP1A, OSTF1, PLAC1, NAA25, ANKS1A, NEDD1, UAP1, MTCH2, TIGD1, MGAT5, RUBCNL, RSRC2, COL21A1, MTREX, BPTF,
MASTL, PDCD5, ACLY, KAT2A, SDF2L1, CFDP1, DPH6, DUSP16, ITGB1BP1, AIFM1, ITPA, ANP32E, RPS6KB1, NCOR2, TMEM106B, ZFP472, ADCY9, SACK1D, MECOM, FLVCR1, SLC35F2, SSR1, NAA15, SLC2A1, UBE2K,
LOC642558, JPX, EID1, ODF2, ATP6V1F, USP31, C1orf226, LOC728844, BRPF1, ARPP19, MIR503, CENPK, HSPH1, PPID, MCEE, MCAM, PPTC7, CREB1, MLH3, WWP1, SMIM15, DPYSL4, SMC6, HLA-DRB5, RPS26,
TRAPPC4, H2AJ, DKK1, NOC3L, LAPTM4B, TPD52L1, EIF5B, ATG101, SLC35E1, SEC23B, SMARCA4, POLR1H, SELENOT, COMMD4, UBAP2L, NDC1, JAG1, OXR1, CHD9, MIR1244-2, OSBPL8, COQ3, SAMD1, TASOR2, GTSE1,
CKAP5, CSRP2, GCH1, WASF3, MRPS7, DBF4, VDAC1, DGKE, THAP9-AS1, EBAG9, MRPL37, RBM12B, NFATC3, MCM3, GALC, TOMM22, PTGES3, ATP5F1D, CTNNAL1, DDHD1, SMAD5, LAMA3, RBM25, DSCAM-AS1, KPNA6,
SNRNP200, ZNF562, GSK3B, TFPI2, AMMECR1, HMGB1, KBTBD6, SNTB2, KARS1, RAN, RPS9, RAP2C, ELOVL5, ATG4B, TOMM70, CUL1, GLO1, TEAD4, MZT2B, WDR74, PMPCA, LAS1L, UBL4A, DRG1, RRP1,
MED30, SET, SNRNP40, ZNF713, AP4B1, SUV39H2, RP1-21O18.1, NOTCH2NLA, ABCF2, PI4KA, POLR1B, POLD2, RABEPK, LOC728340, GNA12, ZFP426, MDN1, SULF2, SOBP, MCM7, SFR1, XRCC6, CASP8AP2, EXOSC8, TMEM245,
STK4, HADH, ZNF652, SMC2, BRMS1, SNHG12, LOC442075, NBPF4, ARHGAP24, ADPGK, TGS1, SPCS2, TIMM13, ATP6V1G1, TRIM7, ASCL1, XIAP, LOC642852, GNA14, NMD3, YY1AP1, MRPL30, SLC36A2, LOC641776, SYBU,
MXD1, RHOD, MSL2, LOC283508, MEST, UBE2M, KPNB1, RUVBL2, LOC100287628, EIF3B, OLA1, HCG_39912, ACP1, SF3B3, LOC441259, LUC7L2, LIG1, PLP2, HECTD1, SON, ZNF511, TRIAP1, KLC1, DLG5, GPATCH2L,
AP1B1, EARS2, IFRD1, MAP4K5, MCM5, UBE2G2, RITA1, INPP5F, DNAJA3, TTC13, CETN2, CYP26B1, CCNY, LSM7, CHMP2B, ATIC, ARL13B, NPIPA1, VBP1, NOTCH2, TRPS1, ERLIN2, PSMD4, ELOVL2, MYH9,
HNRNPD, PELP1, YWHAH, ZNG1F, AGPAT5, ADAR, CLTB, EIF4A3, GEMIN2, KIFC1, EEF1A1P9, COPS9, PSMB4, DICER1, HDAC11, TMEM147, CMC2, ZMAT2, RPL31, NAA16, PUDP, DAAM1, TIMM50, BUD23, ULK1,
UTP4, IRF2BP2, ILRUN, EIF3J, TSHZ3, TTF2, U2AF1, CSNK2A1, FREM2, METAP2, TMED7, CCDC14, RAMP3, TMA16, TPX2, C1QTNF6, TUSC2, ISG20L2, COX7A2L, SRPRB, RNF40, LSM5, ADSL, CAMSAP1, KDM5A,
TMEM18, XPNPEP1, CCNB1, CALML4, BMS1, SQLE, LINC01588, LOXL1, NCAPD3, CYB5D1, FSAF1, EXOSC2, HEATR1, NUTF2, STARD10, PCNA, KIF9, NIP7, LOC643749, PRKDC, UGT2B15, RAC1, CCSAP, USP42, ADISSP,
YBX1, HSP90AA1, ASB13, THUMPD1, ACTR3B, HDLBP, GADD45B, PHACTR1, ATP5MF, TRIM28, ORC2, RRM1, CSTF1, SLC20A1, BRIX1, MANEA, TST, NFX1, CTDSPL2, EGR3, SETD3, ZDHHC6, MAPK6, SDF4, NOPCHAP1,
TMPRSS3, UBE3D, EBPL, MED6, DHRS13, MAK16, ASNSD1, ISOC1, NME2, MRPL46, ZC3H7B, SNRPD1, UBA6, GTF2H2C_2, DNMT1, GLS, C11orf24, TTI1, CCNE2, ATAD3A, TAAR7A, HMGB2, GEMIN4, DDX20, ATL2,
ISG20, ACTL6A, TOE1, GPR151, CUEDC1, TYW1, NUFIP1P1, NAB1, TAF4B, UBE2F, LOC100506966, TMEM43, VDAC1P1, JPT1, CUL4A, RSF1, SMN2, LAPTM4A, MACIR, ORMDL1, SLC7A6, RFC3, METTL21A, PRELID2, CARNMT1,
ASAP2, DNAJB11, CDC7, PCCB, ANKRD16, RBM15, MCM8, MTMR4, COPRS, PFDN6, ZNF770, POGLUT1, TINCR, GPATCH4, TFF3, CHAMP1, NARS2, PLEKHB2, PRR11, ASF1B, PKM, TENT4A, UQCC3, METTL1, SMIM13,
LARS1, PHF13, HNRNPM, MTX3, SRSF1, SNORD104, WAPL, RBM24, TMEM203, PRPF19, FANCC, DYNC1H1, RECQL4, PAXIP1, HYLS1, MATR3, TXNL4A, APMAP, AMOTL1, TCFL5, ARFGEF3, RPN2, UQCRC2, CFAP20, ATP5F1E,
AZIN1, SYNE2, TRIM59, WEE1, H4C3, SERF1B, C2orf69, TOR1A, ADAT1, ERI2, MUC1, WDHD1, BAG1, C11ORF48, MAGOHB, HSPA1B, COA1, DDX1, MRPS30, POM121, LARP4, PER2, TRMT1, DENND6A, NUP160,
RABL6, VKORC1, FAM169A, CMSS1, SERP1, ZNF395, MRPS35, ZNF703, EXOSC6, TIMM8A, CUX1, GLA, GPR27, RBBP8, CHAF1B, TYW3, EMC2, RANBP2, TMBIM4, COX11, VDAC3, UBR4, SLC25A33, OGT, HSPB1,
COQ4, PTBP3, FADD, MAP3K2, RACK1, UCHL3, BEND3, AK3L1, ILKAP, H2BC12L, BLTP2, MFF, MND1, CDCA4, ORC5, MRPL38, MNX1, AK4, KCNK5, BDP1, GLCCI1, SARNP, DIP2C, DDX3X, AURKA,
TRAPPC2L, NPM3, SLC31A1, NETO2, SEMA3B, NUP35, WDR77, SLC25A24, CHPT1, EIF5A, PUS1, IDH3A, TXNDC5, LOC100190986, EIF1AD, USP12, AP3M2, C9orf78, RRN3, BIRC5, PCBP2, SAXO6, FLAD1, UBE2W, RPLP0,
JAK2, MYO10, PRRC2B, TPRKB, KRR1, PAXX, ADCY1, BICD2, LMNB2, UBE3A, CHCHD7, RPL10A, KLHL41, VARS1, TGIF2, NBPF14, U2AF2, PABPC4, BRD7, BANF1, FAAP100, FANCI, LOC150776, JPH1, ELP5,
H2AZ1, DKFZP586I1420, MEIS1, RPLP0-LIKE, RAP1B, XIST, RPL26L1, DCK, HCFC1, DERA, PRPF40A, ZNF654, MRPS27, TLCD1, DIAPH1, PDCD4, DNAJC3, DTD1, SIGMAR1, F12, PFDN2, DUT, FASTKD2, REEP6, SUPT16H,
AP2S1, RCCD1, ECE2, ZNF12, RCC1, FZD3, CISD1, SRSF4, UQCC2, DDX19A, YLPM1, TIMM21, DUXAP9, VKORC1L1, TCOF1, UBE3C, MACROH2A1, KIF18B, ADPRS, NOL6, FNDC3A, SNRPD3, GMNN, BTAF1, PHLPP2,
ZC3H15, UQCRFS1, SENP3, MYO3B, PRDX4, LOC93622, ZBTB38, WDR82, PLSCR1, SS18L2, CD58, MCM6, PRDX6, CCDC86, LOC728093, GABPB2, KICS2, CDKN3, EIF3E, PHF11, ALKBH5, UBQLN1, TIMM9, BARD1, DNAJC8,
FLNB, MARCKSL1, ITGAE, PUM1, CBX1, HMMR, POLR2I, ZNF146, CHRNA5, PRSS23, YWHAB, RFC2, FAM120C, UGGT2, TSEN54, NUP88, HNRNPK, RPL36, KPNA1, PSME2, TRIM27, RUVBL1, UBR7, LOC100506870, B4GALT5,
PTGES, IFITM10, ADO, UBE2D2, FNDC3B, THAP10, JUND, NELFE, NOL11, LARP1, CDK13, SKP2, DDX28, TSLIG3B, PDXP, HIF1A, GPHRA, CEP78, RAB5IF, XPO1, PCMT1, RAB31, CCDC88C, PRPF38A, EN2,
LRRFIP2, PAK1IP1, NDUFV3, ARID2, UTP23, SPG7, PPM1D, MOCOS, TRUB2, SYNGR2, RPL14P1, LOC729680, HGH1, GREB1, ATF7IP, DHTKD1, ZMPSTE24, PMVK, DPAGT1, HSPA9, KCNK6, PREB, CCNJ, UBTF, GINS2,
DHX33, HOMER1, IER3, CFAP97, DHRS2, PGRMC1, NOP58, ZBTB11, SEMA3C, PLRG1, MRPL16, PRPF38B, FZD1, METTL8, LOC728554, CDH1, CALU, BZW1, PNP, EHMT1, EMG1, RMND1, KCTD12, PTS, ZCCHC9

Study: GSE23610
